Gene list: GSE158834 2 V 8 PALMITIC ACID HUMAN
Species: Homo sapiens
Database: Enrichr library RummaGEO DrugPerturbations 2025
Study: GSE158834
Set type: genes differentially expressed after treatment with a drug or compound
Resource: https://rummageo.com/

Up-regulated or higher (363):
ACTR3, ADAM17, ADAMTS1, ADGRV1, ADNP, ADNP2, AGO3, AK3, AKIRIN1, AKTIP, ALDH1L2, ANKRD10, ANKRD11, ANKRD12, AP3B2, APLF, ARHGAP35, ARID4B, ARK2N, ARL2BP, ARL6IP6, ATG4A, ATP6V1H, ATXN2L, AZIN1,
BEX2, BKGD, BLTP3A, BRD2, BTG1, BTG3, BTN2A2, CAB39, CALU, CAMLG, CANX, CCDC66, CCDC91, CCNC, CCNJ, CCSER2, CD55, CDC5L, CDK11A, CDKN2AIP, CDKN2D, CDV3, CEBPB, CEBPG, CELSR3,
CEP15, CEP55, CEP89, CHAC1, CHAF1A, CHD1, CHMP5, CISD2, CLEC17A, CLIP4, CLPX, COLQ, CREBRF, CREM, CSGALNACT2, CSNK2A2, CUL3, CYTH2, DARS1, DCAF12, DCUN1D2, DDIT3, DHRS2, DIAPH3, DMWD,
DNAJC27, DNAJC3, DONSON, DSC3, DSPP, DUSP8, DYM, DYRK1A, DZIP1, DZIP3, EDA, EDEM1, EDIL3, EFNB2, EIF2A, EIF3J, ELOVL5, EMILIN2, ENOPH1, EPCAM, EPM2AIP1, ERCC6L2, ESCO1, ETF1, FAM156A,
FAM219A, FAM221A, FBLL1, FBRS, FBXL17, FBXO5, FLVCR1, FZD6, GABARAPL1, GARS1, GDAP2, GDF7, GHITM, GK, GMCL1, GMPS, GNA13, GNPNAT1, GOLGA7, GOLGB1, GOLM2, GOLPH3, GORASP2, GPANK1, GPT2,
GRID1, GRPEL2, HBS1L, HERPUD1, HOMER2, HOOK2, HSF2, HSPA14, HYLS1, ID4, IDE, IFRD1, IGF2R, ITPR3, JMY, KAT7, KCNH2, KDM3A, KIF5C, KLF6, KLF9, KLHL24, KPNA4, LMNB2, LMO4,
LOC102724560, LRCH2, LRP11, LYN, MACO1, MAP1B, MAP1LC3B, MAP6, MAPK9, MASTL, MBTD1, MCOLN3, MED10, MED30, MEX3C, MICU2, MINAR1, MISP, MMP24, MMUT, MON1B, MORF4L2, MSL1, MSL2, MSX1,
MTRF1L, MYEF2, MYO1D, NAMPT, NARS1, NBPF12, NCOA4, NCOA6, NFKBIL1, NKAPD1, NOL9, NR1D2, NR4A2, NRG3, NT5C3A, OAT, OLA1, OPTN, ORMDL1, OXR1, PAICS, PARD3B, PARP14, PAXBP1, PCGF6,
PCNT, PDCD4, PELI1, PELI3, PELO, PHF20L1, PHF8, PIK3C3, PIPOX, PLEKHA3, PLEKHH3, PMAIP1, PNPLA7, PPL, PPM1D, PPP1R15A, PPP1R15B, PPP1R26, PRG2, PRMT3, PRR14, PSAT1, PVR, QPCT, RAB12,
RAB5A, RAD18, RAD54B, RB1CC1, RBBP8, RBM18, RCAN1, RFESD, RGS9BP, RIOK3, RIPK2, RMND5A, RND3, RNF103, RNF14, RNF169, RNF44, RNF6, RNMT, RPL17-C18orf32, RSL24D1, RSRP1, RUNDC3A, SALL3, SANBR,
SARM1, SCG3, SCML1, SDC4, SEC63, SECISBP2, SELENOK, SERP1, SETD4, SHLD2, SIRT1, SKA1, SLC36A4, SLC38A2, SLC39A6, SLC39A8, SLC3A2, SLC49A4, SLC6A9, SLC7A1, SLC7A11, SLC9D1, SMAD2, SMARCA2, SNAP23,
SNRNP48, SNX22, SOCS4, SORT1, SOX4, SPPL2A, SRPK2, STAT5B, STAU1, STC2, STK24, STK35, SYP, SYT12, SYTL5, TAB2, TAF4B, TARS1, TAX1BP1, TBC1D3L, TBKBP1, TENT4A, TFAP2A, TFDP2, TFE3,
TFRC, TIPARP, TLK2, TMBIM1, TOB1, TOPBP1, TPM4, TRIB3, TRMT2B, TSTD2, TTC17, TWIST1, TXNL1, UBE2J1, UBE3A, UBIAD1, UBR4, UBXN8, UGP2, UHRF2, ULK1, UPF3A, UPF3B, USP25, USP36,
VEGFA, VPS35, VSIG2, WAC, WASHC2A, WIPI1, XPA, YIPF4, YPEL5, ZBTB10, ZBTB2, ZBTB21, ZFAND2A, ZFAND3, ZFP36L2, ZFP91, ZIK1, ZKSCAN2, ZMYM5, ZNF100, ZNF121, ZNF254, ZNF331, ZNF333, ZNF43,
ZNF433, ZNF441, ZNF451, ZNF558, ZNF700, ZNF724, ZNF83, ZNF85, ZNF850, ZNF888, ZNF91, ZNF93, ZSWIM8

Down-regulated or lower (582):
AAAS, AARS2, ABCB7, ABCB9, ABCF2, ABR, ACADVL, ACOT2, ACSF3, ACTR10, ACTR6, ADD3, ADI1, ADORA2B, AFF2, AGK, AGPAT3, AGRN, AIF1L, AKAP12, AKR1B10, ALDH3A2, ALDH5A1, ALDH6A1, ALDH9A1,
ALG6, ALX4, AMOT, AMPH, ANAPC16, ANAPC5, ANAPC7, ANKLE2, APOBEC3C, ARHGEF1, ARL6IP4, ARMCX2, ASIC1, ATP6V1B2, ATP9A, ATPAF1, ATXN10, ATXN7L3B, B9D1, BACC1, BACE1, BACE2, BCAT2, BIRC5, BLMH,
BMAL2, BMP1, BMP2, BMP4, BMS1, BOLA3, BRI3BP, BTBD6, BTG2, BTN3A2, BTNL9, BUB1B, C17orf75, C22orf23, C2CD5, CA12, CABIN1, CALCB, CALM1, CALM2, CAMKK1, CAMKK2, CAPN2, CARS2, CBX2,
CCAR2, CCDC137, CCDC3, CCDC34, CCDC85C, CCDC88C, CCKBR, CCND1, CCND3, CD99, CDC42, CDCA2, CDCA3, CDH11, CDH15, CDH19, CELSR1, CELSR2, CEMIP2, CERK, CFL2, CHCHD1, CHEK2, CHMP7, CHST3,
CHURC1-FNTB, CLPB, CNNM1, CNOT7, CNTNAP2, COG2, COL2A1, COL4A1, COL4A2, COL5A1, COL6A1, COL6A2, COLEC12, COQ3, COX16, CPNE2, CPNE7, CPVL, CRYZ, CSE1L, CSPG5, CTDSP1, CTNNB1, CXCL12, CXCL16,
CYB5D2, CYB5R5, CYFIP1, CYP2J2, DAAM1, DAB2, DARS2, DBF4, DBN1, DCAF8, DCTN6, DDR2, DDX1, DEAF1, DENND4B, DERL3, DGCR6L, DHCR24, DHRS4, DHRS4L2, DHX33, DHX9, DIS3L, DNM1L, DOCK1,
DOCK5, DPH1, DPH5, DPYSL2, DRG2, DUS1L, DYNLL1, EBF2, EEFSEC, EFHD1, EFNB1, EFNB3, EI24, ELAC2, ELMOD1, ELP3, EMC1, ENC1, ENDOD1, ENTPD5, ENTREP3, EPHX1, EPHX2, EPN2, ERAL1,
ERLIN2, EXTL3, FAAP100, FADS2, FAM234B, FAM78A, FASTKD1, FBRSL1, FBXL7, FCSK, FERMT1, FGF13, FGFR3, FHIP2B, FKBP10, FLRT2, FLT3, FLT4, FMNL3, FSTL1, FURIN, FXYD6-FXYD2, GAMT, GAS6, GAS7,
GDF11, GEMIN4, GEMIN6, GFM2, GFRA1, GGT1, GJB2, GLIPR2, GLS2, GNPTAB, GPN1, GRAMD4, GSTCD, GSTP1, GSTZ1, GTF2H4, GTF2I, GTPBP3, HADHB, HDAC8, HERC6, HGSNAT, HIBADH, HIC2, HMGA2,
HMGN2, HMGN5, HNRNPK, HOXB13, HOXB6, HOXC11, HSD17B4, HSPA1A, HSPA1B, HSPA8, HSPD1, HTATSF1, ID1, IFI16, IFRD2, IFT56, IFTAP, IGFBP5, INA, INKA2, INO80C, INSIG1, IPO8, IRS4, ITGA8,
ITGB3BP, ITPR1, JCAD, KCNK2, KCTD20, KDELR2, KIF13B, KIF20A, KIT, KREMEN1, KRTAP11-1, L3MBTL2, LACTB, LAMA5, LAMB1, LAPTM4B, LAYN, LIMCH1, LIX1L, LLPH, LONRF1, LRATD2, LRP8, LUC7L, MACROH2A1,
MAN2C1, MAP2K4, MARVELD1, MATN2, MED31, MEGF8, MEN1, METAP1, METTL1, METTL8, MFHAS1, MGST1, MICALL1, MICU1, MIMS2, MINK1, MLEC, MMP16, MORF4L1, MOXD1, MPDU1, MPLKIP, MPRIP, MRPL19, MRPL3,
MRPL39, MRPL48, MRPS16, MRPS35, MSRB3, MSX2, MTA1, MTURN, MTUS1, MYB, MYCBP, MYH10, MYO10, MYO1E, MYOM2, NALCN, NAV1, NCAPD2, NCBP3, NCLN, NDC1, NDRG1, NDUFC2, NEFL, NEFM,
NEK2, NID2, NIN, NIPAL3, NLRP4, NOL12, NPAS1, NPTX2, NRP2, NTN1, NUCKS1, NUDT3, NUP205, NUP210, NYNRIN, OMA1, OSGEP, OTUB2, OTX2, OXCT1, PABPC4, PAFAH1B1, PAQR5, PARP1, PARVA,
PARVB, PAX9, PBK, PBX2, PCDH17, PCDHGA11, PCP4L1, PEG10, PES1, PEX19, PFAS, PFDN6, PFN2, PGM1, PGM2, PIAS3, PIGO, PIGU, PIMREG, PINX1, PLAT, PLEK2, PLEKHG4, PODXL, POGLUT3,
POLE2, POLR1A, POMGNT1, POMT2, PPFIBP1, PPHLN1, PPM1F, PPP1CC, PPP1R12C, PPP1R14C, PPP2R2A, PPP3CB, PRKCH, PRMT6, PRMT7, PRPF8, PRPSAP2, PSMD1, PSMD5, PTBP1, PTCHD1, PTGFRN, PTK7, PTRHD1, PWWP3A,
PXDN, PYGL, R3HCC1, RAB15, RAB29, RAB31, RANGAP1, RASL10B, RBBP9, RBM12, RBMX, RCBTB2, RDH11, REEP5, REP15, RERG, REX1BD, RIOX2, RNASEL, RND2, RNF157, RNF187, RPS26, RPS27L, RRP15,
RSRC1, RTCA, RTN1, RUNX1T1, SACK1H, SALL2, SAPCD2, SAR1B, SCARF2, SCD, SCO1, SCRIB, SDC2, SDC3, SELENOF, SELENOP, SEMA4F, SENP3, SEPTIN3, SEPTIN8, SF3B3, SFPQ, SFRP1, SGCD, SGSM3,
SH2D5, SH3BP5, SHISA2, SHMT1, SLC16A9, SLC1A3, SLC25A23, SLC25A37, SLC27A4, SLC35A1, SLC35B4, SLC39A14, SLC47A1, SLC7A2, SLPI, SMAD6, SMG8, SMIM30, SNCA, SNCAIP, SND1, SNRPD3, SNX15, SORD, SPA17,
SPECC1, SPON1, SPOUT1, SPRING1, SPRYD4, SQLE, SRR, SSBP3, SSRP1, ST13, ST6GALNAC3, STEAP3, STING1, STK10, STK33, STX8, SUCLG2, SULF2, SULT1A1, SUPT16H, SUSD5, SYCP2, SYNDIG1, TACC2, TAF6,
TAF9B, TAMM41, TARBP2, TARS2, TBC1D13, TBC1D2B, TCTN3, TENM3, TERT, TFCP2, THOC7, TIMELESS, TIMM21, TJP2, TKFC, TLN2, TM7SF3, TMBIM4, TMEM109, TMEM132A, TMEM168, TMEM184B, TMEM69, TMT1A, TMUB1,
TNFRSF10A, TNFRSF10B, TNFRSF10D, TNFRSF11A, TNFRSF19, TP53, TPM3, TRABD, TRIB1, TRIM14, TRIM16, TRIM71, TSFM, TSPO, TTC27, TTC4, TTC5, TTYH2, TUSC3, TXNRD2, TYW3, UBTF, ULK2, UNC119, UNC13A,
UNC5D, UNK, UQCR10, USP44, USP46, UXT, VARS1, VASH1, VCAN, VPS53, VRK1, VSIG10, VTI1B, WDR11, WDR75, WRAP53, WSCD1, XPO7, XTBD1, YBEY, YWHAE, ZBED1, ZBTB4, ZCCHC12, ZDHHC2,
ZMYM1, ZNF395, ZNF503, ZNF544, ZNF589, ZNF599, ZWINT
